CPC013 MCF7 6H-BRD-K24346336-10.0
Homo sapiens, Enrichr library LINCS L1000 Chem Pert

Set type: genes differentially expressed after treatment with a drug or compound
Resource: https://clue.io/

Up-regulated or higher (30):
ACAA2, ACD, ADAM17, AHR, ALOX5AP, C1orf35, CCND2, COPS8, COPZ1, CXCR5, CYP51A1, DAPK1, ELAC2, H2BC8, HAX1, HNF4A, HUNK, IMPG1, MVB12B, NPHP4, NPR2, PIGF, PLEKHH3, PSORS1C2, PTMA,
RPS16, SH3BP5, TBC1D1, TDRD3, TM9SF1

Down-regulated or lower (23):
- ACSL5 (acyl-CoA synthetase long chain family member 5)
- AGXT (alanine--glyoxylate aminotransferase)
- AMOT (angiomotin)
- ATP2A3 (ATPase sarcoplasmic/endoplasmic reticulum Ca2+ transporting 3)
- CD7 (CD7 molecule)
- CMPK1 (cytidine/uridine monophosphate kinase 1)
- CPNE3 (copine 3)
- DHRS2 (dehydrogenase/reductase 2)
- DNAH3 (dynein axonemal heavy chain 3)
- DNAJC4 (DnaJ heat shock protein family (Hsp40) member C4)
- DNAJC9 (DnaJ heat shock protein family (Hsp40) member C9)
- DSG2 (desmoglein 2)
- DSP (desmoplakin)
- ELK4 (ETS transcription factor ELK4)
- FH (fumarate hydratase)
- GRIN1 (glutamate ionotropic receptor NMDA type subunit 1)
- GULP1 (GULP PTB domain containing engulfment adaptor 1)
- HHLA1 (HHLA1 neighbor of OC90)
- MELK (maternal embryonic leucine zipper kinase)
- NOTCH1 (notch receptor 1)
- NTRK2 (neurotrophic receptor tyrosine kinase 2)
- SKIC2 (SKI2 subunit of superkiller complex)
- VPS26C (VPS26 endosomal protein sorting factor C)
